CPC006 A375 6H-BRD-A41451487-160.0
Homo sapiens, Enrichr library LINCS L1000 Chem Pert

Set type: genes differentially expressed after treatment with a drug or compound
Resource: https://clue.io/

Up-regulated or higher (7):
- STX1A (syntaxin 1A)
- HSPH1 (heat shock protein family H (Hsp110) member 1)
- CASKIN2 (CASK interacting protein 2)
- IGHM (immunoglobulin heavy constant mu)
- ADCY2 (adenylate cyclase 2)
- THAP11 (THAP domain containing 11)
- DCAF10 (DDB1 and CUL4 associated factor 10)

Down-regulated or lower (8):
- ETHE1 (ETHE1 persulfide dioxygenase)
- NPR1 (natriuretic peptide receptor 1)
- POP4 (POP4 ribonuclease P/MRP subunit)
- COL18A1 (collagen type XVIII alpha 1 chain)
- PTPRC (protein tyrosine phosphatase receptor type C)
- RAB11FIP2 (RAB11 family interacting protein 2)
- NPR2 (natriuretic peptide receptor 2)
- ATF7IP (activating transcription factor 7 interacting protein)
